# BRD-K36740062_GSK-1070916_HEPG2_24_h_1.11_um

Organism: Homo sapiens
Source: Harmonizome dataset LINCS L1000 CMAP Signatures of Differentially Expressed Genes for Small Molecules
Set type: small molecule perturbation
Association: gene-small molecule associations by differential expression of gene following small molecule perturbation
Measurement: gene expression by L1000 assay

Increased expression (38):
- LY6E (lymphocyte antigen 6 family member E)
- PROM1 (prominin 1)
- GABRP (gamma-aminobutyric acid type A receptor subunit pi)
- 1060P11.3
- SCGB2A2 (secretoglobin family 2A member 2)
- FABP4 (fatty acid binding protein 4)
- RGS16 (regulator of G protein signaling 16)
- ENC1 (ectodermal-neural cortex 1)
- RFX5 (regulatory factor X5)
- SQSTM1 (sequestosome 1)
- CST1 (cystatin SN)
- ITGA4 (integrin subunit alpha 4)
- QPCT (glutaminyl-peptide cyclotransferase)
- NEDD9 (neural precursor cell expressed, developmentally down-regulated 9)
- TFF1 (trefoil factor 1)
- RRAGD (Ras related GTP binding D)
- COL10A1 (collagen type X alpha 1 chain)
- AMIGO2 (adhesion molecule with Ig like domain 2)
- HOMER1 (homer scaffold protein 1)
- RPS27L (ribosomal protein S27 like)
- SCGB2A1 (secretoglobin family 2A member 1)
- MME (membrane metalloendopeptidase)
- MMP7 (matrix metallopeptidase 7)
- TRIM22 (tripartite motif containing 22)
- VDAC1 (voltage dependent anion channel 1)
- DNAJC12 (DnaJ heat shock protein family (Hsp40) member C12)
- PRSS21 (serine protease 21)
- REEP5 (receptor accessory protein 5)
- PCCB (propionyl-CoA carboxylase subunit beta)
- IFI44L (interferon induced protein 44 like)
- ID1 (inhibitor of DNA binding 1)
- MMP11 (matrix metallopeptidase 11)
- TUSC3 (tumor suppressor candidate 3)
- TOX3 (TOX high mobility group box family member 3)
- PFKM (phosphofructokinase, muscle)
- CDKN1A (cyclin dependent kinase inhibitor 1A)
- RAB11FIP1 (RAB11 family interacting protein 1)
- PAN2 (poly(A) specific ribonuclease subunit PAN2)

Decreased expression (42):
ABCF3, AKR1C2, ATP11B, BZW2, C1R, CLPTM1, CLU, COL6A2, DHCR24, DPT, DPYSL3, ELN, ENPP2, F3, FABP7, FCER1A, GPX3, GSTA1, IGFBP2, IL1R2, IPO13, JAG1, LOXL1, LRIG1, LTBP1,
MAMLD1, MEIS1, MEIS2, NPY, NR1H2, PLPP3, PLTP, PXMP2, SCRG1, SERPINE2, SIAH2, TLR4, TNS1, TPSAB1, TPSB2, TUBB4B, UGT2A3
